Organism: Homo sapiens
Source: Enrichr library LINCS L1000 Chem Pert
Set type: genes differentially expressed after treatment with a drug or compound
Resource: https://clue.io/

Up-regulated or higher (49):
ADGRG2, ADIPOQ, ALDH1A3, AZGP1, C2CD2, CAPN2, CCND2, CD59, CFI, CNN3, CRYBG1, CYP1B1, DUSP1, DUSP4, DUSP6, F12, F2RL1, FABP4, FGF13, FOSL1, FXYD5, FZD7, GAL, HS3ST1, ITGA6,
LY6D, MAP1B, MAP3K5, MBNL2, MDK, MIA, MMP7, NEFL, NELL2, NR4A2, OSBPL8, PAPSS2, PLAC8, PLCB1, PSPH, RBP1, SERPINE2, SHC1, SMAGP, TMEM158, TMEM45A, TSPAN8, TUBB2B, ZIC1

Down-regulated or lower (28):
A2M, C3, CLEC2B, CLU, DAAM2, DIPK1A, ENPP2, EPAS1, FBN2, FTH1, HLA-DQA1, HSPB8, IGFBP7, IL1R1, LAPTM4B, LRIG1, MXRA5, NAT1, PPP1R3C, PTGDS, RGS5, SELENOP, SLC39A14, SMNDC1, SPEN,
SPIB, SQSTM1, VDAC1

Gene list: LJP009 MCF7 24H-ALW-II-38-3-0.37
